amantadine-4806
Homo sapiens, Harmonizome dataset CMAP Signatures of Differentially Expressed Genes for Small Molecules

Set type: small molecule perturbation
Association: gene-small molecule associations by differential expression of gene following small molecule perturbation
Measurement: gene expression by microarray

Increased expression (99):
A4GNT, AAGAB, ABCA1, ASAP3, B4GALT1, BRINP2, BTRC, BUB1, CACNB1, CAMK2G, CBFA2T2, CD28, CD70, CD79A, CNNM4, CNTNAP2, CPEB3, CYP2C9, DBF4B, DENND4A, DPYS, DRD2, EFNA3, ENOX2, EPHB2,
EPOR, ESR1, EXOC7, EXPH5, FBXW10B, FGD1, FSCN1, GALC, GNPTAB, GNRHR, HOXC5, HPGDS, ITIH2, KCNH2, KRT24, LATS1, LDAH, LIG4, MACF1, MAPK7, MAPK8, MBNL3, MBTPS2, MCL1, MCM3AP,
MCOLN3, MID1, MIR622, MMP14, MTHFR, NALF1, NCOA2, NECTIN3, NFX1, OVGP1, PBOV1, PCNX1, PGK1, PLEKHB1, PODNL1, PRUNE1, PTBP3, R3HDM1, RAD51B, RARG, RGS14, RPS6KA5, S100A8, SCYL2, SEL1L,
SIX1, SLC16A3, SMAD5, SOS2, SP1, SQLE, SRSF7, SS18, ST7, SVEP1, TCP11L1, TFPI2, TM4SF20, TMEM242, TRDMT1, TRIM23, TSC22D2, TUBA3C, WDTC1, WIPF1, WSB1, ZNF141, ZNF506, ZNF675

Decreased expression (98):
MMP15, BTF3P11, CSTA, LINC00597, SEC61A2, HIVEP3, HP1BP3, RAD54L2, ARHGEF26, SPECC1L, QSER1, KIAA0319L, CHRNA9, TMEM45A, HDAC11, DGAT1, B9D2, HAMP, RNF126P1, PADI1, SKA1, C8A, AHDC1, CDC42EP1, LIF,
INKA2, ZBTB22, SPINK2, MRPS18C, ZNF510, CRY2, BFSP1, DOCK1, KCTD7, INO80D, SAMD9, NAG18, IFI6, NFE2L3, SLC44A1, MITF, GSTT4, GARNL3, VWA1, RAB11FIP5, PLPPR1, ZDHHC11, TPK1, RIN1, CHML,
ATXN2, ABCC2, HMOX1, MPI, RPA4, DRD1, LMO2, HYAL3, NME5, GIT1, GINS4, TTC4, TRIM25, FAM53B, KRT31, CHRNA10, GABRR2, DYRK3, FBXO2, GTF2A1, C5AR2, LZTS3, ZNF394, CACNA2D2, KDM5C,
APOC4, PTPRCAP, CASS4, TENT5C, TSNAXIP1, PLEKHM2, ATP8B2, BRPF1, DEAF1, MRM1, SDC3, ABL2, CUL9, USP19, H4C4, CXADR, ACTL8, ZNF652, ZNF750, CDK3, ZNF137P, PACS1, IFIT1
